# Fostamatinib (disodium hexahydrate)_KATO III

Organism: Homo sapiens
Source: Harmonizome dataset Tahoe Therapeutics Tahoe 100M Perturbation Atlas
Set type: drug perturbation
Association: gene-drug perturbation associations by differential expression of gene following drug perturbation
Measurement: gene expression by RNA-seq

Fostamatinib (disodium hexahydrate) perturbation in KATO III cell line (Tahoe Therapeutics)

Increased expression (100):
B2M, P4HB, FAM13A, TMF1, P4HA1, SRP54, PDIA6, POTEF, KMT2E, BNIP3L, HYOU1, SETD5, CTTN, CDK19, NFE2L1, RPS12, ZNF292, PGM3, HKDC1, MYH9, BCLAF1, DSG2, PCBP2, HELZ, MINDY2,
MTHFD2, GOLGA4, AKAP9, FNIP1, ESYT2, ZNF706, AREG, RNF145, CCNY, ESRP1, AP2B1, LYZ, AKAP17A, MBNL1, MBNL2, N4BP2L2, TPM3, PAPOLA, OGT, RPS2, COG6, ELF3, DSTN, PSMB1, EIF1,
NPM1, SEL1L, VEGFA, TXNIP, CCNC, KTN1, NBR1, RIOK3, ARL6IP1, RPS3, FAM135A, LUC7L3, SNX3, SERP1, S100P, BRD4, RPL37A, ARHGAP29, HERPUD1, TCEA1, BRD2, PHC3, RPL3, ZFC3H1, SRRM1,
TBC1D8B, PRR13, IBTK, CHCHD2, AHCYL1, PPP1R15A, DCAF7, FXR1, MAP3K13, MCTP2, APLP2, UBN2, RABGEF1, DNAJB9, RPS7, PNPLA8, RPL18, PNN, MMADHC, MAP1LC3B, SEC31A, MUC3B, DDIT4, EIF2S2, ANXA1

Decreased expression (100):
GMDS, HSPA5, TMSB10, LOC112694756, LMO7, CEACAM6, CEACAM5, TPT1, SCD, RPL35A, EMP1, EZR, CEMIP, CTNNB1, GAPDH, RNF213, HNRNPA2B1, AGR2, RRBP1, CD55, SPTBN1, ACTN4, HLA-C, FAT1, COBL,
TXNRD1, RPL23, TBL1XR1, ST14, STAT1, PARP14, YWHAZ, HMGB1, AHNAK, ANXA2, PLSCR1, H1-0, GPX2, SLC7A11, ROCK2, NCOA7, SP100, RAB7A, IARS1, PRSS3, TJP1, HSP90AB1, TMEM123, CANX, ARF1,
AOPEP, PRKCA, ACACA, DDX5, ETV6, TNFRSF21, MACC1, LPP, SH3RF1, RBM39, RPS21, HMGA1, RPL38, CD2AP, S100A6, SULF2, TM4SF1, IMMP2L, ECT2, KPNB1, KLF6, LOC102724023, RALY, RUNX1, EPCAM,
INSIG1, SMAD3, DEK, HSPD1, LCN2, FASN, TCF12, CCT6A, PRKDC, HNRNPD, EHBP1, PHF14, PPDPF, WDR45B, SAMD12, IGF1R, RPS24, MYO1D, LDHA, PRRC2B, SLC20A2, ABCC3, EGR1, MTUS1, SPIDR
